# LJP005 A549 24H-PD-0325901-1.11

Organism: Homo sapiens
Source: Enrichr library LINCS L1000 Chem Pert
Set type: genes differentially expressed after treatment with a drug or compound
Resource: https://clue.io/

Up-regulated or higher (107):
- ABAT (4-aminobutyrate aminotransferase)
- ABHD4 (abhydrolase domain containing 4, N-acyl phospholipase B)
- ACKR3 (atypical chemokine receptor 3)
- ADAM10 (ADAM metallopeptidase domain 10)
- AHNAK (AHNAK nucleoprotein)
- ASPN (asporin)
- ATP2B4 (ATPase plasma membrane Ca2+ transporting 4)
- BNIP3L (BCL2 interacting protein 3 like)
- CCDC92 (coiled-coil domain containing 92)
- COL1A1 (collagen type I alpha 1 chain)
- COL4A1 (collagen type IV alpha 1 chain)
- COL5A1 (collagen type V alpha 1 chain)
- CRISPLD2 (cysteine rich secretory protein LCCL domain containing 2)
- CRYAB (crystallin alpha B)
- CTNNA1 (catenin alpha 1)
- CYFIP2 (cytoplasmic FMR1 interacting protein 2)
- CYP4B1 (cytochrome P450 family 4 subfamily B member 1)
- DAAM1 (dishevelled associated activator of morphogenesis 1)
- DCN (decorin)
- DNAJB2 (DnaJ heat shock protein family (Hsp40) member B2)
- DRC9 (dynein regulatory complex subunit 9)
- DSP (desmoplakin)
- EGFL6 (EGF like domain multiple 6)
- FABP3 (fatty acid binding protein 3)
- FBXO2 (F-box protein 2)
- FILIP1L (filamin A interacting protein 1 like)
- FLNB (filamin B)
- FOSL2 (FOS like 2, AP-1 transcription factor subunit)
- FOXN3 (forkhead box N3)
- FOXO1 (forkhead box O1)
- GABRP (gamma-aminobutyric acid type A receptor subunit pi)
- GADD45B (growth arrest and DNA damage inducible beta)
- GDPD5 (glycerophosphodiester phosphodiesterase domain containing 5)
- GSDMB (gasdermin B)
- HLA-B (major histocompatibility complex, class I, B)
- HLA-C (major histocompatibility complex, class I, C)
- HLA-F (major histocompatibility complex, class I, F)
- HMGCR (3-hydroxy-3-methylglutaryl-CoA reductase)
- HMOX1 (heme oxygenase 1)
- HOXA5 (homeobox A5)
- HOXC6 (homeobox C6)
- HSPB8 (heat shock protein family B (small) member 8)
- IFI27 (interferon alpha inducible protein 27)
- IFI6 (interferon alpha inducible protein 6)
- IL32 (interleukin 32)
- IRF6 (interferon regulatory factor 6)
- ISG15 (ISG15 ubiquitin like modifier)
- JUN (Jun proto-oncogene, AP-1 transcription factor subunit)
- KLF2 (KLF transcription factor 2)
- KLF6 (KLF transcription factor 6)
- KRT14 (keratin 14)
- KRT5 (keratin 5)
- LAMA3 (laminin subunit alpha 3)
- MAF (MAF bZIP transcription factor)
- MAP7 (microtubule associated protein 7)
- MARCKSL1 (MARCKS like 1)
- MFAP5 (microfibril associated protein 5)
- NDRG1 (N-myc downstream regulated 1)
- NFIL3 (nuclear factor, interleukin 3 regulated)
- NUPR1 (nuclear protein 1, transcriptional regulator)
- OPTN (optineurin)
- PDCD4 (programmed cell death 4)
- PDZK1IP1 (PDZK1 interacting protein 1)
- PHYH (phytanoyl-CoA 2-hydroxylase)
- PIK3IP1 (phosphoinositide-3-kinase interacting protein 1)
- PLEKHB1 (pleckstrin homology domain containing B1)
- PNRC1 (proline rich nuclear receptor coactivator 1)
- PSD3 (pleckstrin and Sec7 domain containing 3)
- PSMB8 (proteasome 20S subunit beta 8)
- PVALB (parvalbumin)
- PXDN (peroxidasin)
- RAB11FIP1 (RAB11 family interacting protein 1)
- RAB9A (RAB9A, member RAS oncogene family)
- RASSF2 (Ras association domain family member 2)
- REEP1 (receptor accessory protein 1)
- RETREG1 (reticulophagy regulator 1)
- RHOB (ras homolog family member B)
- RHOQ (ras homolog family member Q)
- RRAGD (Ras related GTP binding D)
- S100A10 (S100 calcium binding protein A10)
- SCARB1 (scavenger receptor class B member 1)
- SCD (stearoyl-CoA desaturase)
- SCPEP1 (serine carboxypeptidase 1)
- SERPINA3 (serpin family A member 3)
- SERPINE1 (serpin family E member 1)
- SFRP4 (secreted frizzled related protein 4)
- SIDT2 (SID1 transmembrane family member 2)
- SKAP2 (src kinase associated phosphoprotein 2)
- SNAI2 (snail family transcriptional repressor 2)
- SOX4 (SRY-box transcription factor 4)
- SPARC (secreted protein acidic and cysteine rich)
- SPATA20 (spermatogenesis associated 20)
- SPOCK2 (SPARC (osteonectin), cwcv and kazal like domains proteoglycan 2)
- ST6GALNAC2 (ST6 N-acetylgalactosaminide alpha-2,6-sialyltransferase 2)
- STAT3 (signal transducer and activator of transcription 3)
- STOM (stomatin)
- SULT1A1 (sulfotransferase family 1A member 1)
- SYNGR3 (synaptogyrin 3)
- SYNPO (synaptopodin)
- TRAM2 (translocation associated membrane protein 2)
- TSKU (tsukushi, small leucine rich proteoglycan)
- TTC39A (tetratricopeptide repeat domain 39A)
- TXNIP (thioredoxin interacting protein)
- VAT1 (vesicle amine transport 1)
- VDAC1 (voltage dependent anion channel 1)
- YPEL5 (yippee like 5)
- ZFP36 (ZFP36 zinc finger CCCH-type)

Down-regulated or lower (121):
- ADRB2 (adrenoceptor beta 2)
- AGR2 (anterior gradient 2, protein disulphide isomerase family member)
- ANP32E (acidic nuclear phosphoprotein 32 family member E)
- AREG (amphiregulin)
- ARL4C (ARF like GTPase 4C)
- ASNS (asparagine synthetase (glutamine-hydrolyzing))
- AURKA (aurora kinase A)
- BIRC5 (baculoviral IAP repeat containing 5)
- BRCA1 (BRCA1 DNA repair associated)
- BUB1B (BUB1 mitotic checkpoint serine/threonine kinase B)
- CCNA2 (cyclin A2)
- CCND1 (cyclin D1)
- CD1E (CD1e molecule)
- CDC25A (cell division cycle 25A)
- CDC6 (cell division cycle 6)
- CDK1 (cyclin dependent kinase 1)
- CDT1 (chromatin licensing and DNA replication factor 1)
- CEACAM1 (CEA cell adhesion molecule 1)
- CHEK1 (checkpoint kinase 1)
- CHEK2 (checkpoint kinase 2)
- CKLF (chemokine like factor)
- CLDN10 (claudin 10)
- CRISP3 (cysteine rich secretory protein 3)
- CTSZ (cathepsin Z)
- CXCL1 (C-X-C motif chemokine ligand 1)
- CXCL8 (C-X-C motif chemokine ligand 8)
- DBF4 (DBF4-CDC7 kinase regulatory subunit)
- DDX11 (DEAD/H-box helicase 11)
- DKK1 (dickkopf Wnt signaling pathway inhibitor 1)
- DSCC1 (DNA replication and sister chromatid cohesion 1)
- DTL (denticleless E3 ubiquitin protein ligase adapter)
- DUSP4 (dual specificity phosphatase 4)
- DUSP6 (dual specificity phosphatase 6)
- ECT2 (epithelial cell transforming 2)
- EMP1 (epithelial membrane protein 1)
- ENC1 (ectodermal-neural cortex 1)
- EPHA2 (EPH receptor A2)
- EREG (epiregulin)
- ESR1 (estrogen receptor 1)
- ETV1 (ETS variant transcription factor 1)
- ETV4 (ETS variant transcription factor 4)
- ETV5 (ETS variant transcription factor 5)
- EXO1 (exonuclease 1)
- FANCI (FA complementation group I)
- FOSL1 (FOS like 1, AP-1 transcription factor subunit)
- FOXG1 (forkhead box G1)
- FOXM1 (forkhead box M1)
- GDF15 (growth differentiation factor 15)
- GINS2 (GINS complex subunit 2)
- GNG11 (G protein subunit gamma 11)
- GOLT1B (golgi transport 1B)
- H2AX (H2A.X variant histone)
- H4C3 (H4 clustered histone 3)
- HES1 (hes family bHLH transcription factor 1)
- ID1 (inhibitor of DNA binding 1)
- ITGAE (integrin subunit alpha E)
- KIF14 (kinesin family member 14)
- KIF18B (kinesin family member 18B)
- KLK11 (kallikrein related peptidase 11)
- LHX2 (LIM homeobox 2)
- LMNB1 (lamin B1)
- MAD2L1 (mitotic arrest deficient 2 like 1)
- MCM10 (minichromosome maintenance 10 replication initiation factor)
- MCM3 (minichromosome maintenance complex component 3)
- MCM4 (minichromosome maintenance complex component 4)
- MCM5 (minichromosome maintenance complex component 5)
- MCM6 (minichromosome maintenance complex component 6)
- MOXD1 (monooxygenase DBH like 1)
- MUC5B (mucin 5B, oligomeric mucus/gel-forming)
- MYBL2 (MYB proto-oncogene like 2)
- NDC1 (NDC1 transmembrane nucleoporin)
- NEIL3 (nei like DNA glycosylase 3)
- NEK2 (NIMA related kinase 2)
- NETO2 (neuropilin and tolloid like 2)
- NIBAN1 (niban apoptosis regulator 1)
- NR2F1 (nuclear receptor subfamily 2 group F member 1)
- NRGN (neurogranin)
- NSD2 (nuclear receptor binding SET domain protein 2)
- NT5E (5'-nucleotidase ecto)
- NTS (neurotensin)
- P2RX5 (purinergic receptor P2X 5)
- PDE4B (phosphodiesterase 4B)
- PDSS1 (decaprenyl diphosphate synthase subunit 1)
- PHLDA1 (pleckstrin homology like domain family A member 1)
- PHLDA2 (pleckstrin homology like domain family A member 2)
- PMAIP1 (phorbol-12-myristate-13-acetate-induced protein 1)
- POLA2 (DNA polymerase alpha 2, accessory subunit)
- POLR3K (RNA polymerase III subunit K)
- PSAT1 (phosphoserine aminotransferase 1)
- PTPN12 (protein tyrosine phosphatase non-receptor type 12)
- RAD51AP1 (RAD51 associated protein 1)
- RAPGEF5 (Rap guanine nucleotide exchange factor 5)
- RFC2 (replication factor C subunit 2)
- RFC3 (replication factor C subunit 3)
- RFC4 (replication factor C subunit 4)
- RFC5 (replication factor C subunit 5)
- RGS2 (regulator of G protein signaling 2)
- RND3 (Rho family GTPase 3)
- RPA2 (replication protein A2)
- RRM2 (ribonucleotide reductase regulatory subunit M2)
- SKP2 (S-phase kinase associated protein 2)
- SLC35F2 (solute carrier family 35 member F2)
- SPC25 (SPC25 component of NDC80 kinetochore complex)
- SPRED2 (sprouty related EVH1 domain containing 2)
- SPRY2 (sprouty RTK signaling antagonist 2)
- SPRY4 (sprouty RTK signaling antagonist 4)
- STEAP1 (STEAP family member 1)
- SUV39H1 (SUV39H1 histone lysine methyltransferase)
- TACC3 (transforming acidic coiled-coil containing protein 3)
- TFPI2 (tissue factor pathway inhibitor 2)
- TM4SF1 (transmembrane 4 L six family member 1)
- TMEM158 (transmembrane protein 158)
- TMPO (thymopoietin)
- TNFRSF21 (TNF receptor superfamily member 21)
- TRIB3 (tribbles pseudokinase 3)
- TRIP13 (thyroid hormone receptor interactor 13)
- TSPAN5 (tetraspanin 5)
- UBE2C (ubiquitin conjugating enzyme E2 C)
- USP1 (ubiquitin specific peptidase 1)
- YKT6 (YKT6 vesicular SNARE protein)
- ZWINT (ZW10 interacting kinetochore protein)
